LJP009 PC3 24H-JNK-IN-5A-0.37
Homo sapiens, Enrichr library LINCS L1000 Chem Pert

Set type: genes differentially expressed after treatment with a drug or compound
Resource: https://clue.io/

Up-regulated or higher (58):
AMFR, ANXA3, AURKA, AXL, BICC1, CCN1, CCND2, CLC, COBL, CRIM1, CSRP1, DDAH1, DLC1, DNAJC6, EGR2, EPAS1, FABP7, GADD45B, H2BC12, HOXC6, HSPA8, IGFBP1, ITGBL1, JADE2, KCTD12,
KIF14, KIF20A, KLHDC10, KRT17, LEF1, MAGEA12, MAGEA3, MAGEA5P, MAGEA6, MAOA, MLXIP, MT1E, NMU, NNMT, NRN1, OXTR, PDLIM5, PICALM, PIEZO1, PLK1, PTX3, RABEP2, RUBCNL, SGK1, SLC7A5,
SORBS3, SRGN, TCF4, TOMM34, TSPAN7, UBE2S, USP15, WSB2

Down-regulated or lower (81):
- PLAAT4 (phospholipase A and acyltransferase 4)
- MMP11 (matrix metallopeptidase 11)
- SPRY1 (sprouty RTK signaling antagonist 1)
- AKR1C3 (aldo-keto reductase family 1 member C3)
- AGR2 (anterior gradient 2, protein disulphide isomerase family member)
- CPD (carboxypeptidase D)
- KDM5D (lysine demethylase 5D)
- TCIM (transcriptional and immune response regulator)
- DTL (denticleless E3 ubiquitin protein ligase adapter)
- WWTR1 (WW domain containing transcription regulator 1)
- AKR7A2 (aldo-keto reductase family 7 member A2)
- BBX (BBX high mobility group box domain containing)
- CLU (clusterin)
- FGF13 (fibroblast growth factor 13)
- ITM2A (integral membrane protein 2A)
- TRD (T cell receptor delta locus)
- PCNA (proliferating cell nuclear antigen)
- PLAU (plasminogen activator, urokinase)
- SVIL (supervillin)
- FRZB (frizzled related protein)
- PALMD (palmdelphin)
- GUCY1B1 (guanylate cyclase 1 soluble subunit beta 1)
- IFI6 (interferon alpha inducible protein 6)
- GUCY1A1 (guanylate cyclase 1 soluble subunit alpha 1)
- IFI44L (interferon induced protein 44 like)
- TOMM70 (translocase of outer mitochondrial membrane 70)
- PCYOX1 (prenylcysteine oxidase 1)
- ALDH2 (aldehyde dehydrogenase 2 family member)
- ESR1 (estrogen receptor 1)
- CA12 (carbonic anhydrase 12)
- ELP1 (elongator acetyltransferase complex subunit 1)
- DUSP5 (dual specificity phosphatase 5)
- COL3A1 (collagen type III alpha 1 chain)
- HSPA1A (heat shock protein family A (Hsp70) member 1A)
- PI3 (peptidase inhibitor 3)
- BPHL (biphenyl hydrolase like)
- PYCARD (PYD and CARD domain containing)
- ATXN1 (ataxin 1)
- NREP (neuronal regeneration related protein)
- MCM6 (minichromosome maintenance complex component 6)
- UBE2A (ubiquitin conjugating enzyme E2 A)
- APOC2 (apolipoprotein C2)
- PCLAF (PCNA clamp associated factor)
- CAMK2N1 (calcium/calmodulin dependent protein kinase II inhibitor 1)
- CD58 (CD58 molecule)
- MMD (monocyte to macrophage differentiation associated)
- ETV1 (ETS variant transcription factor 1)
- CDK1 (cyclin dependent kinase 1)
- IFIT1 (interferon induced protein with tetratricopeptide repeats 1)
- CFB (complement factor B)
- PRKCI (protein kinase C iota)
- ABCF3 (ATP binding cassette subfamily F member 3)
- NQO1 (NAD(P)H quinone dehydrogenase 1)
- DUSP6 (dual specificity phosphatase 6)
- TNFSF10 (TNF superfamily member 10)
- CCNE2 (cyclin E2)
- HELLS (helicase, lymphoid specific)
- EDNRA (endothelin receptor type A)
- SHB (SH2 domain containing adaptor protein B)
- MPZL2 (myelin protein zero like 2)
- PENK (proenkephalin)
- DPP4 (dipeptidyl peptidase 4)
- NKG7 (natural killer cell granule protein 7)
- GNLY (granulysin)
- LOC100505650
- CRIP1 (cysteine rich protein 1)
- ANO1 (anoctamin 1)
- TOP2A (DNA topoisomerase II alpha)
- ALDH3A2 (aldehyde dehydrogenase 3 family member A2)
- H4C3 (H4 clustered histone 3)
- PIK3C2B (phosphatidylinositol-4-phosphate 3-kinase catalytic subunit type 2 beta)
- AKR7A3 (aldo-keto reductase family 7 member A3)
- CD24 (CD24 molecule)
- KRT13 (keratin 13)
- MEF2C (myocyte enhancer factor 2C)
- SLC2A10 (solute carrier family 2 member 10)
- MBP (myelin basic protein)
- NEU1 (neuraminidase 1)
- OLFML2A (olfactomedin like 2A)
- UBE2C (ubiquitin conjugating enzyme E2 C)
- SMAD1 (SMAD family member 1)
